sirolimus-5204
Homo sapiens, Harmonizome dataset CMAP Signatures of Differentially Expressed Genes for Small Molecules

Set type: small molecule perturbation
Association: gene-small molecule associations by differential expression of gene following small molecule perturbation
Measurement: gene expression by microarray

Increased expression (100):
ACP3 AHCYL2 ALDH3B2 ALOXE3 AMH AMT ANKRA2 APOM ARTN ATAT1 BNIP3L BST2 CABYR CACNB1 CAPN9 CBX7 CCNG2 CLCN7 CNPPD1 COL1A1 COQ8A CTBS CYP24A1 DAPP1 DRC8
EIF1AY EPHX2 EZH1 FCN2 FHIT FLJ22184 GABARAPL1 GFI1 GLYR1 GM2A GPER1 GPR143 HAMP HEG1 HR IFT25 IFT27 IGFBP3 ING4 IRS2 ITGAL KLHL24 MAFF MAGI2 MAN1A2
MAP2K5 MAP3K8 MLLT10 MPPE1 MTCP1 MXD4 MZF1 N4BP3 NEAT1 NELL2 NFATC1 PBXIP1 PIN4 PLK3 PVT1 RAB3IL1 RAD52 RALGDS RBL2 RGL1 RIMS3 RPS6KA5 SDC3 SEMA3F SLC16A5
SLC35E2A SLC7A8 SLC9A8 SMIM14 SNX13 SPTLC3 SRCAP STARD3 TACC1 TECTA TMCO6 TMT1A TRAK1 TRMT9B TTC9 TUBA4B TXNIP ULK2 UROD VPS9D1 YY2 ZNF350 ZNF532 ZNF862 ZSWIM1

Decreased expression (98):
PLEKHO1 CORO1A RASSF1 CHMP7 FAAH RAI14 DUSP8 UQCC1 SURF2 IFIT1 NOL12 DDX31 A4GALT ERCC5 MUC3A TNS2 ZNF446 RHPN1-AS1 FSTL3 HNRNPA3P1 INPPL1 WDR43 TAF15 TAP1 METTL16
CEBPG POLR1F NSD1 CBX8 URB2 DCP1A SOX12 AFF4 PRR4 SULT2B1 PIK3R2 CIAO3 GABRB2 GALK1 CHAC1 MRPL52 BTAF1 DDIT3 ARMC6 HCFC2 EAF2 IRF9 NCS1 DVL1 IFNAR1
BYSL CWF19L1 FKBP10 YEATS2 ZNF205 BAHCC1 WDR4 UNC119 SLC2A8 RGS16 IFI6 VGF P2RY2 RNF43 MSX1 IL22 TMEM39B GALE TRNAU1AP ZNF696 KCNN4 GTF2A1 CCNO FSD1 SEMA4D
DDX56 TRAPPC14 CHMP6 TMEM53 MLYCD AKIRIN1 CDR2 DCUN1D2 NRSN2 CCDC88C YRDC ITGA3 RPS6KA1 SLC39A14 PRR14L IFRD1 CCDC86 TRIM25 FOSL1 PCDHA6 TRABD PTDSS2 TRMU
